Organism: Homo sapiens
Source: Harmonizome dataset NIBR DRUG-seq U2OS MoA Box Gene Expression Profiles
Set type: drug perturbation
Association: gene-drug perturbation associations by differential expression of gene following drug perturbation
Measurement: gene expression by RNA-seq

Increased expression (48):
- RPLP2 (ribosomal protein lateral stalk subunit P2)
- FAU (FAU ubiquitin like and ribosomal protein S30 fusion)
- RPS4X (ribosomal protein S4 X-linked)
- RPS11 (ribosomal protein S11)
- GNAS (GNAS complex locus)
- CRYAB (crystallin alpha B)
- C19orf33 (chromosome 19 open reading frame 33)
- RPL28 (ribosomal protein L28)
- PHPT1 (phosphohistidine phosphatase 1)
- ATP6V0B (ATPase H+ transporting V0 subunit b)
- RPL35 (ribosomal protein L35)
- PASD1 (PAS domain containing repressor 1)
- LGALS1 (galectin 1)
- RPS9 (ribosomal protein S9)
- MYL2 (myosin light chain 2)
- ELOB (elongin B)
- RPS21 (ribosomal protein S21)
- RPL18A (ribosomal protein L18a)
- POLR2L (RNA polymerase II, I and III subunit L)
- RPS5 (ribosomal protein S5)
- TRMT112 (tRNA methyltransferase activator subunit 11-2)
- TMEM256 (transmembrane protein 256)
- COX5B (cytochrome c oxidase subunit 5B)
- RPLP1 (ribosomal protein lateral stalk subunit P1)
- RPS19 (ribosomal protein S19)
- RPL10A (ribosomal protein L10a)
- RPS27A (ribosomal protein S27a)
- RPL22 (ribosomal protein L22)
- RPL15 (ribosomal protein L15)
- PSMB3 (proteasome 20S subunit beta 3)
- RPS10 (ribosomal protein S10)
- GUK1 (guanylate kinase 1)
- CHURC1-FNTB (CHURC1-FNTB readthrough)
- RPL38 (ribosomal protein L38)
- RPS13 (ribosomal protein S13)
- RPS29 (ribosomal protein S29)
- RPL13A (ribosomal protein L13a)
- ROMO1 (reactive oxygen species modulator 1)
- RPS16 (ribosomal protein S16)
- RPSA (ribosomal protein SA)
- RPS17 (ribosomal protein S17)
- LSM7 (LSM7 homolog, U6 small nuclear RNA and mRNA degradation associated)
- UQCRQ (ubiquinol-cytochrome c reductase complex III subunit VII)
- RPL27A (ribosomal protein L27a)
- UBA52 (ubiquitin A-52 residue ribosomal protein fusion product 1)
- RPL23 (ribosomal protein L23)
- MGST3 (microsomal glutathione S-transferase 3)
- ZNF90 (zinc finger protein 90)

Decreased expression (42):
CALB2, EIF3B, DNAJC5, SMARCC2, SSRP1, PCBP1, MMS19, SLC1A5, RAB7A, ACD, EEF1A2, KCNG1, HNRNPA2B1, TARDBP, PSMD8, AP1M1, SLC75A1, EEF2, SF3B3, MPP2, PKM, CCT3, LGALS3BP, VAC14, ALDH18A1,
HNRNPF, LOC112694756, MED10, SF3A1, ZCRB1, TNFRSF1A, DDX42, CLU, NUP188, SNAPC1, HNRNPAB, ANKFY1, LRRC59, SNRNP200, HCFC1, FKBP4, SNRNP70

Set: BC-09-JG96_1uM
Dose=1uM, Cgs 23885, Lipoxygenase Inhibitors;Non-Steroidal Antiinflammatory Drugs targeting ALOX5 (Novartis, 131820)
Link: https://pubchem.ncbi.nlm.nih.gov/compound/131820
